# cholecalciferol homo sapiens gpl570 gse27220 chdir

Organism: Homo sapiens
Source: Enrichr library Drug Perturbations from GEO 2014
Set type: genes differentially expressed after treatment with a drug or compound
Resource: http://www.ncbi.nlm.nih.gov/geo/

Up-regulated or higher (31):
- GRK5 (G protein-coupled receptor kinase 5)
- IL33R (interleukin 33 receptor)
- CHRDL1 (chordin like 1)
- TMEM37 (transmembrane protein 37)
- CILP (cartilage intermediate layer protein)
- CD300LF (CD300 molecule like family member f)
- FOXF1 (forkhead box F1)
- TKTL1 (transketolase like 1)
- NR5A2 (nuclear receptor subfamily 5 group A member 2)
- FBP1 (fructose-bisphosphatase 1)
- ADAMDEC1 (ADAM like decysin 1)
- CD14 (CD14 molecule)
- EDNRB (endothelin receptor type B)
- CHI3L1 (chitinase 3 like 1)
- THBD (thrombomodulin)
- CHN2 (chimerin 2)
- SHE (Src homology 2 domain containing E)
- G0S2 (G0/G1 switch 2)
- VMO1 (vitelline membrane outer layer 1 homolog)
- KCNK3 (potassium two pore domain channel subfamily K member 3)
- OGN (osteoglycin)
- DPP4 (dipeptidyl peptidase 4)
- WFDC6A
- TCN1 (transcobalamin 1)
- PI15 (peptidase inhibitor 15)
- SULT1C2 (sulfotransferase family 1C member 2)
- KLK6 (kallikrein related peptidase 6)
- KRT6B (keratin 6B)
- BMP6 (bone morphogenetic protein 6)
- SFRP1 (secreted frizzled related protein 1)
- SERPINB1 (serpin family B member 1)

Down-regulated or lower (50):
SCD, CCNL1, TPR, CALML5, SNRPA1, PPP2R5C, NOCT, ASPN, STK17B, ADAMTS2, TAGAP, SQLE, PGK1, CXCL8, PEG10, IL1RN, SGCD, NUP58, ALCAM, NRP2, TRIO, VCAN, RTN4, MPEG1, COL11A1,
SLC6A6, SLC39A10, MYH10, ZXDC, NIPBL, HES4, PTK2, GLS, ZFP668, NR4A3, LATS2, MORF4L2, GPM6B, P2RY1, CHD2, MAP3K1, RBAK, MOB1A, NF1, SNAP25, BDP1, NPR3, SOD2, ESCO1, HLA-DQA1

Study: GSE27220
